MGS126 Human quad v tibialis anterior PMID 15962335
Homo sapiens, Enrichr library SysMyo Muscle Gene Sets

Study: PMID:15962335
Set type: genes differentially expressed in disease samples or models against controls
Resource: http://sys-myo.rhcloud.com/

Up-regulated or higher (37):
DIAPH2, PBX3, MYBPC2, MYL4, GRSF1, CD40, TNNT3, MYH6, CHGB, PPP3CA, KLHL20, ICMT, MYL3, SLC24A3, TBC1D9B, MSL2, SRSF2, FAM162A, CFDP1, BID, RHOD, CRELD1, LAMP2, SELENBP1, IRS1,
NIBAN1, EN1, CEP15, HECA, PRPF38B, SLN, ZNF395, TFPI, ANKRD1, TBC1D4, EDAR, GPD2
